Organism: Homo sapiens
Source: Enrichr library LINCS L1000 Chem Pert Consensus Sigs
Set type: genes differentially expressed after treatment with a drug or compound
Resource: https://maayanlab.cloud/sigcom-lincs/#/Download

Up-regulated or higher (245):
QDPR, KIAA0232, GEM, STEAP1, RIPK4, LIF, SCAF4, AREL1, BDH1, GGT1, MBP, FOSL1, HIRA, GPX3, AKR1C3, LST1, TCTA, YTHDF2, SDF4, TPD52, RAB38, CFI, SCUBE2, SORD, POLR2H,
CYTL1, MRC2, SRM, PRDX2, TSPAN7, SS18L2, SLC22A5, AQP1, GALNT14, FJX1, SIK1, AHCY, RPL10, SESN1, ADIRF, ATP5MC3, MYH10, AHNAK2, PER2, GJA1, MAOA, FXYD1, AKR1B10, EXT2, ESR1,
KCTD12, CNOT9, ATP6V0D1, F2RL1, GSTM3, ACAT1, ABAT, TSPAN1, FRZB, LIPA, NME1, CHERP, TOMM70, YRDC, COASY, CPE, COL14A1, AGT, PRCP, BMP2, NUP62, HMGCS2, RAB5IF, B4GAT1, NME4,
ZNF264, CRTAP, STX12, KRT19, SACS, BHLHE40, ZNF274, AR, GALNT11, CDH1, MSMB, CTSK, FASTKD5, CXCL1, IGLL1, ABCC1, ITGAE, NAV3, PGM1, SCG5, ACBD3, MXRA5, MICB, SDF2L1, COLEC12,
NAAA, EFNB2, BACE2, MLPH, STT3A, TMEM97, E2F3, PTGER4, MLF1, B4GALT5, TACSTD2, PTPRD, GLIPR1, GTPBP4, PHLDA2, LAPTM4B, ALDH5A1, PSTPIP2, SPON1, RPIA, PIR, CXCL13, MSMO1, P4HTM, GOT2,
FABP5, SFN, BHLHE41, SFRP4, ADAMTS1, AREG, BAG4, AKR1C1, MXRA7, JAG1, LCP1, FHL1, SCG2, VAMP3, MFAP4, DHCR24, CXCL8, JMJD6, CLNS1A, ZBED2, CCL2, CLU, TNFRSF10B, PLEKHF2, MME,
TGFBRAP1, LDOC1, SPATA20, RBM15, CETN2, TFPI2, MICAL2, EIF5A, THAP12, LGALS3BP, LAMB2, ATP6AP1, HADH, EGR2, OGN, SLC20A1, NXT1, TICAM1, ID1, TIPARP, ADO, EDNRA, GUCY1A1, PFKM, CROT,
GSTT1, CYP1B1, PMPCA, ACOT7, FAM171A1, SDC4, CLP1, SPARCL1, ABCF3, PGC, PLTP, PDSS1, ARPP19, ANXA10, CXCL14, FASN, PPIF, CDC42, APLP1, MRPS2, ECHDC2, CCL20, IGFBP3, TNFAIP3, NXN,
CD52, PXMP2, MTPAP, PTPRN2, PDZK1, CTTN, CYFIP1, AKR7A3, WDR43, NBL1, ZNHIT1, NOTCH2, CYP4B1, FOXJ3, SST, S100A4, NTRK2, ASB13, AKR1C2, NOLC1, CPB1, PALLD, SLC19A1, EREG, SRGN,
PDIA3, MTF2, FBP1, SMAD3, TMED10, LAMC1, FIS1, DLD, EEF1A2, FUCA1, WDR3, CHST15, ARHGAP29, ABCG2, SERPINA1, CCNE2, ITPR1, SPRY2, RCN1, ACP5

Down-regulated or lower (245):
ACSL1, ACTC1, ADGRG2, ADM, AMDHD2, AMIGO2, ANP32E, APOBEC3B, APOD, AQP3, AQP5, ASPM, ASPSCR1, ASRGL1, ATF4, ATF5, ATP2A3, AUH, AURKA, AURKB, AUTS2, BIK, BNIP3L, BRD8, BTG1,
C2CD5, CADPS2, CALR, CASC3, CCDC28A, CCNB2, CCNG2, CCR7, CD55, CDC20, CDC25B, CDC25C, CDCA3, CDK19, CDKN1B, CDKN1C, CDKN3, CEBPA, CEBPB, CEMIP, CENPE, CENPF, CENPU, CEP55, CHIC2,
CHN2, CIRBP, CITED2, CREBL2, CSNK1E, CTDSPL, CTSV, DAAM1, DDX17, DEPDC1, DKK1, DLGAP4, DLGAP5, DMD, DNAJB2, DRC9, EBAG9, ECT2, EEIG1, EIF5, ELF5, EN1, EPS8, F13A1, FBLN2,
FOXO4, GABARAPL1, GABRP, GAS1, GLRX, GNAS, GNLY, GPR37, GPSM2, GSE1, GSTA4, GTPBP8, HBP1, HDAC5, HDAC6, HEBP2, HERPUD1, HMG20B, HMGB1, HMGB2, HMMR, HOXB6, HOXB7, HOXC10, HOXC6,
HSPA2, ID2, IER2, IFITM1, IGFBP5, INHBB, IRF2, ISG20, ITGA6, JADE2, JARID2, JUND, KDM3A, KDM7A, KIF14, KIF18A, KIF20A, KIF23, KIF4A, KLF2, KLHDC2, KRT23, LANCL2, LBH, LIMD2,
LMO4, MAGEA3, MAGEA6, MAN1C1, MAPKAPK2, MAT2B, MBNL2, MGLL, MKNK2, MT1F, MT1G, MT1H, MT1HL1, MT1X, MT2A, MTHFD2, NCAPD2, NCAPG, NDC80, NEK2, NEK7, NLK, NMI, NPM1, NPTX2,
NRN1, NUPR1, NUSAP1, OAS1, PADI2, PBXIP1, PCM1, PDCD4, PF4, PHF11, PHIP, PIMREG, PLAAT3, PLAAT4, PLCB4, PLK1, PLK2, PNPLA2, PNRC1, POLD4, POLG2, PPBP, PPFIBP2, PPP2R3C, PPP2R5A,
PRC1, PROM1, PSMD9, PSRC1, PTCH1, PTPN12, PTTG1, PURA, RAB15, RAD21, RAP2A, RARRES1, RBPJ, RBPMS, RGS13, RHOBTB3, RNF13, RNF130, RPL36AL, RPS4Y1, RPS6KA5, S100A7, S100P, SAP30, SCFD1,
SIRT1, SLC24A3, SLC25A4, SLC2A10, SLC38A1, SLC38A2, SMC4, SMYD2, SOX11, SOX4, SPAG5, SPDL1, SPTSSA, SQSTM1, SSBP3, ST6GAL1, STAR, STX7, SYT17, TAX1BP1, TBC1D31, TCEA1, TFPI, TGFBR3, TGIF1,
TLE5, TMEM50A, TMSB15A, TNFSF10, TPM2, TPX2, TRIB3, TRMT5, TRPS1, TSC22D3, TTK, TXNIP, UBE2B, UBE2S, USP18, WIPI1, WNK1, YWHAE, ZNF638, ZWILCH

Set: JNJ-7706621
